Organism: Homo sapiens
Source: Harmonizome dataset NIBR DRUG-seq U2OS MoA Box Gene Expression Profiles
Set type: drug perturbation
Association: gene-drug perturbation associations by differential expression of gene following drug perturbation
Measurement: gene expression by RNA-seq

Increased expression (6):
- VIM (vimentin)
- RPS16 (ribosomal protein S16)
- NAP1L1 (nucleosome assembly protein 1 like 1)
- GNAS (GNAS complex locus)
- ENAM (enamelin)
- RPL12 (ribosomal protein L12)

Decreased expression (100):
SNRPB GAPDH AP2S1 TUBB ROMO1 NTMT1 LMNA COX8A NHP2 HSD17B10 EIF5AL1 CCNI GALE EEF1A2 ATP13A1 RABAC1 CAPNS1 PSMC3 TAGLN2 UBE2C KRT81 RPS15 TIMP1 CD320 POLR2E
GPN2 COMMD4 MPG MZT2A UNC13D SSNA1 CCND3 PYCR1 C19orf33 PELP1 NDUFB10 DTYMK PHPT1 RPS5 PLEC SEC61A1 RNASEK HMGA1 NME1 TSPAN4 COX6B1 URM1 RPL18 INTS11 MICOS13
NDUFA11 KRT17 RPS6KB2 RPL35A CLPTM1 SCO2 TBCB CCT7 FKBP2 A1BG GSDMD MZT2B UBXN1 MSLN LAMTOR4 RANGAP1 PPP1CA DHDDS CENPM EIF6 BCL7C NDUFA13 CDC37 UBC NDUFA9
TUBB4B LGALS1 GADD45GIP1 TOMM40 BLVRB TXNRD2 PTOV1 EDF1 SELENOM MTFP1 CTSD RRP7A BCKDHA ACADVL CALR WDR18 TMEM9 PRR11 FLAD1 POLR2J3 CD81 SLC52A2 FUS SCAND1 ZYX

Set: BB-57-AZ77_1uM
Dose=1uM (Novartis)
